Set: CA-25-LR28_0.1uM
Species: Homo sapiens
Database: Harmonizome dataset NIBR DRUG-seq U2OS MoA Box Gene Expression Profiles
Description: Dose=0.1uM, Ramipril, Angiotensin-I Converting Enzyme (ACE) Inhibitors targeting ACE (Novartis, 5362129)
Link: https://pubchem.ncbi.nlm.nih.gov/compound/5362129
Set type: drug perturbation
Association: gene-drug perturbation associations by differential expression of gene following drug perturbation
Measurement: gene expression by RNA-seq

Increased expression (3):
- NPC2 (NPC intracellular cholesterol transporter 2)
- PXMP2 (peroxisomal membrane protein 2)
- MYL6 (myosin light chain 6)
